# RBMS3

Organism: Homo sapiens
Source: Harmonizome dataset LINCS L1000 CMAP CRISPR Knockout Consensus Signatures
Set type: gene perturbation
Association: gene-gene associations by differential expression of gene A following perturbation of gene B
Measurement: gene expression by L1000 assay

RNA binding motif single stranded interacting protein 3 (NCBI Entrez Gene Database, 27303)

Increased expression (250):
RPS4Y1, FABP7, FGFR3, DLK1, TSPAN4, NFATC3, TNNT1, PUF60, MYBPC1, ATP6V1D, CXCL12, EIF1AY, FCER1A, CHI3L1, BIRC5, VCAM1, HMGCS1, PTTG1, OLFM1, FXYD6, HMGB2, LTF, PROM1, MCM6, SLC15A2,
DCXR, XPO7, COG7, BANK1, CRIP2, TIMM22, NUSAP1, PTPRN2, RPA3, GPX3, DLGAP5, TMEM38B, ASCL1, CEP15, SLC25A11, ECI2, NPY, INSIG1, PLPP3, TRMT5, LEPR, PTPRZ1, CHKB, POLR2L, BBOX1,
COPS7A, CLU, SCRG1, CPVL, FCGBP, DMD, PNMA2, ELOVL6, MAD2L1, DNASE1L3, CHEK2, TMT1A, SPRY1, PTK2, MB, CP, HADHA, GPR18, NDRG2, TARP, CST7, CAPG, PADI2, CD177, KLHDC3,
LSM2, ITGAE, ARHGEF9, VDAC3, MMP9, NES, KMO, PEG3, SLC4A4, SYNGR3, MSMO1, EPAS1, KDM5D, GINS2, DCK, CKS1B, TMSB15A, LGALS1, CHI3L2, NUCKS1, ID4, AKAP7, CYP1B1, PLA2G2A, CD8A,
SLC5A6, ITGB3BP, ARG1, DLEU1, GLO1, NME4, DIRAS3, PCSK1N, FAM234B, ZNF274, ALDH6A1, SPRED2, GPR65, ADCY2, TTN, DEK, H2AX, CDK1, IDO1, CCNA2, GAL, SELENOP, IGFBP4, GLUD1, FASN,
AK4, ANXA6, SDHAF3, EFNB3, HAUS4, GZMK, TSPAN7, GPM6A, POLE2, AQP1, TXNDC9, MYL6B, SIVA1, POLR2I, PRIM1, ACTA1, HMGB3, DENND2B, LSM4, ENO2, PRPF4, CYC1, RLIG1, MXRA7, PLK1,
BIN1, TTC38, GSTA4, P2RX5, CLCA1, SUMO3, ARHGEF10, IFITM1, PDLIM3, SNX10, COPS4, ADAMDEC1, PAFAH1B3, CRABP1, ACAA2, B3GNT1, TCEAL1, SUB1, ABCG2, CCR5, CTSK, PRMT1, CYP4A11, SALL2, PSRC1,
MLF1, LSP1, PAH, GUCY1B1, PPP3CB, SDC2, STMN1, CDK14, IMPA2, DOK5, SLC27A2, TM9SF3, IDH2, GNAL, MYOT, NANOG, NSL1, HMGCS2, RRM1, MYL1, GINS1, MCM2, NKG7, PLP1, S100A4,
EPHX2, MTHFD1, TMPO, CIT, CLDN8, ARL6IP1, LDB2, VEGFA, IMPACT, EIF4E, HMMR, FLOT2, TRIB2, HMGN2, CREBL2, MAP7, NR2F2, CCL19, CRYM, GSAP, IL17RB, LYPLA1, CCNF, NDUFB11, ADK,
CFDP1, MCM5, VWA5A, PRC1, SLC27A5, TIPRL, NEBL, TSPAN6, TRAPPC2L, UGCG, ABCC4, TMEM14B, TFPI, RBM3, TSPAN12, EPHB4, ERLIN2, SEPHS1, ALDH7A1, SLC37A4, SLC1A3, CDC20, ACAT2, BANF1, ADH1C

Decreased expression (248):
CHAC1, XIC, SPINK1, HSPA1A, RRS1, PLAAT3, LAMB3, CXCL8, GPRC5A, DHRS2, CD55, HMOX1, MAGEA3, SERPINB5, LAMC2, RELB, F2RL1, S100A2, TNFSF4, EMP1, KLK10, IFI27, CDKN1A, PMEPA1, GAB2,
AMIGO2, COL15A1, KRT17, TM4SF1, MX1, GOLGA8A, MMP11, FHL2, GBP2, SERPINA1, LRRFIP1, INSR, GCNT3, HERPUD1, SERPINB2, DDX21, DOCK9, CDK5RAP3, EIF6, JAG1, POU2AF1, EIF5B, HOXB7, GULP1, MXRA5,
SLCO3A1, HSPA6, ZNF281, EDRF1, PNN, TACSTD2, MVP, SLC7A11, CEACAM6, PAK1, CYTH1, CEBPB, F13A1, PMAIP1, SLC6A14, G0S2, TCN1, TBX3, LUM, ZDHHC6, DUSP7, DNAJB2, PMP22, CTSA, PRSS3,
TRIM22, GRK5, TSPAN8, PRSS23, DEFB1, MYRF, SPRR3, IER5, MYC, TPD52L1, TXLNA, COL10A1, MAP7D1, CTSZ, DNAJA1, S100P, SLC12A2, RPS27L, REG1A, CLTB, MMD, ISG15, ANO1, SNAI2, PLAU,
BIK, LHFPL2, PPARG, FOXF2, ADIRF, IGF2R, ABHD4, BTG2, CDA, OAS3, NPC1, KRT16, EGFL6, TNFRSF10B, IFI44, DSG3, FILIP1L, RSRP1, ID1, C21orf91, SLC30A1, PELI1, ATF3, SCGB2A2, NEAT1,
SFRP4, ANXA1, MYO6, ARHGAP29, STC2, CST1, ITGA6, BST2, FAM50A, CTSE, BTBD3, SPRR2B, ISG20, KLK11, SGK1, GREM1, MSX1, IFI6, FNDC3B, CEMIP, GALNT2, COL11A1, HOXB6, CTTN, S100A10,
RABGGTB, SAMD9, INPP4B, CALCOCO2, NLRP2, SERPINA3, TRIB1, C3orf52, NFKBIA, AKAP17A, TENT5A, PI3, ARL14, MAGEA12, ETS2, MMP7, DKK1, RNF6, COL5A2, DSP, PLXNC1, AMDHD2, PPP1R15A, DDIT3, RPS26,
GOLGB1, TYMP, EGR1, PLPP2, PPFIA1, MKNK2, ELF1, KCNK1, SOCS2, DNMT3A, ANKLE2, MZB1, CARD10, DST, SPAG9, BTG3, TNFSF10, PAEP, BRD2, SLC31A2, CXCL5, ALOX5, FADS3, RSRC2, GNAS,
TUFT1, KLF6, IFIT3, RANBP2, ITSN2, PLK3, SLC7A7, ACAA1, TFF2, KLHL24, RETSAT, RUNX3, CRISPLD2, CPB1, RRAGA, SPATA20, PLK2, MFSD1, RAB11FIP1, PLEKHM1, COL6A1, JCHAIN, CDR2L, ARHGEF18, DDX3X,
HGF, POSTN, MECOM, SULT1C2, RIOX2, VPS37B, CEACAM5, RPS6KA2, MIR22HG, RABEP2, AP5Z1, SERPINA5, TIPARP, PIEZO1, TCF12, GNG11, MTF2, TMPRSS4, IRF7, OGT, KIN, LUC7L3, PCSK5

Link: https://ncbi.nlm.nih.gov/gene/27303
